Organism: Homo sapiens
Source: Enrichr library LINCS L1000 Chem Pert
Set type: genes differentially expressed after treatment with a drug or compound
Resource: https://clue.io/

Up-regulated or higher (108):
- AAGAB (alpha and gamma adaptin binding protein)
- ABCC8 (ATP binding cassette subfamily C member 8)
- ADAMTS8 (ADAM metallopeptidase with thrombospondin type 1 motif 8)
- ADAT1 (adenosine deaminase tRNA specific 1)
- ADD3 (adducin 3)
- ADRA2A (adrenoceptor alpha 2A)
- AKAP9 (A-kinase anchoring protein 9)
- AKT2 (AKT serine/threonine kinase 2)
- APOA1 (apolipoprotein A1)
- ARHGAP19 (Rho GTPase activating protein 19)
- ARHGAP33 (Rho GTPase activating protein 33)
- AURKA (aurora kinase A)
- BAHCC1 (BAH domain and coiled-coil containing 1)
- BCAN (brevican)
- CCDC22 (CCC complex scaffolding subunit CCDC22)
- CCND2 (cyclin D2)
- CD244 (CD244 molecule)
- CEP97 (centrosomal protein 97)
- CLCNKB (chloride voltage-gated channel Kb)
- CNMD (chondromodulin)
- CNOT7 (CCR4-NOT transcription complex subunit 7)
- CTRB2 (chymotrypsinogen B2)
- CYP2R1 (cytochrome P450 family 2 subfamily R member 1)
- DEPTOR (DEP domain containing MTOR interacting protein)
- DPH2 (diphthamide biosynthesis 2)
- DPYSL4 (dihydropyrimidinase like 4)
- DTNA (dystrobrevin alpha)
- ERAP1 (endoplasmic reticulum aminopeptidase 1)
- ESR1 (estrogen receptor 1)
- FERMT2 (FERM domain containing kindlin 2)
- FGFR3 (fibroblast growth factor receptor 3)
- FRZB (frizzled related protein)
- GNL3L (G protein nucleolar 3 like)
- GPALPP1 (GPALPP motifs containing 1)
- GSAP (gamma-secretase activating protein)
- GUF1 (GTP binding elongation factor GUF1)
- HAVCR1 (hepatitis A virus cellular receptor 1)
- HEMK1 (HemK methyltransferase 1, mitochondrial release factors N(5)-glutamine)
- HUS1 (HUS1 checkpoint clamp component)
- IL15 (interleukin 15)
- IL17RC (interleukin 17 receptor C)
- INHBE (inhibin subunit beta E)
- ISL1 (ISL LIM homeobox 1)
- ITGBL1 (integrin subunit beta like 1)
- KCNK5 (potassium two pore domain channel subfamily K member 5)
- KDM4B (lysine demethylase 4B)
- KDM5B (lysine demethylase 5B)
- KLHL27 (kelch like family member 27)
- KLRK1 (killer cell lectin like receptor K1)
- LEPR (leptin receptor)
- MACO1 (macoilin 1)
- MAP2K2 (mitogen-activated protein kinase kinase 2)
- MEIS3P1 (Meis homeobox 3 pseudogene 1)
- MT1G (metallothionein 1G)
- MTCL1 (microtubule crosslinking factor 1)
- MTMR7 (myotubularin related protein 7)
- NBR1 (NBR1 autophagy cargo receptor)
- NCR3 (natural cytotoxicity triggering receptor 3)
- NPAS1 (neuronal PAS domain protein 1)
- NRSN2 (neurensin 2)
- NRTN (neurturin)
- NUDT18 (nudix hydrolase 18)
- OCEL1 (occludin/ELL domain containing 1)
- ORC1 (origin recognition complex subunit 1)
- PAH (phenylalanine hydroxylase)
- PDE4DIP (phosphodiesterase 4D interacting protein)
- PIP (prolactin induced protein)
- PIP4K2A (phosphatidylinositol-5-phosphate 4-kinase type 2 alpha)
- PLIN3 (perilipin 3)
- POLR1HASP (POLR1H antisense, pseudogene)
- PRKX (protein kinase cAMP-dependent X-linked catalytic subunit)
- PSMD4 (proteasome 26S subunit ubiquitin receptor, non-ATPase 4)
- PTPN21 (protein tyrosine phosphatase non-receptor type 21)
- PVALB (parvalbumin)
- PVR (PVR cell adhesion molecule)
- QKI (QKI, KH domain containing RNA binding)
- RBPMS (RNA binding protein, mRNA processing factor)
- SERPINA6 (serpin family A member 6)
- SGF29 (SAGA complex associated factor 29)
- SLC25A4 (solute carrier family 25 member 4)
- SNHG20 (small nucleolar RNA host gene 20)
- TAOK2 (TAO kinase 2)
- TBC1D1 (TBC1 domain family member 1)
- TBXA2R (thromboxane A2 receptor)
- TDRD3 (tudor domain containing 3)
- TM4SF1 (transmembrane 4 L six family member 1)
- TMPRSS3 (transmembrane serine protease 3)
- TNFRSF11B (TNF receptor superfamily member 11b)
- TNK2 (tyrosine kinase non receptor 2)
- TNPO2 (transportin 2)
- UBOX5 (U-box domain containing 5)
- WWOX (WW domain containing oxidoreductase)
- XK (X-linked Kx blood group antigen, Kell and VPS13A binding protein)
- ZNF473 (zinc finger protein 473)
- ZNF783 (zinc finger protein 783)
- ZNF839 (zinc finger protein 839)
- ZNF84 (zinc finger protein 84)
- ZNF93 (zinc finger protein 93)
- ZNHIT1 (zinc finger HIT-type containing 1)
- ZNHIT3 (zinc finger HIT-type containing 3)
- ZNRF4 (zinc and ring finger 4)
- ZP2 (zona pellucida glycoprotein 2)
- ZPBP (zona pellucida binding protein)
- ZRSR2 (zinc finger CCCH-type, RNA binding motif and serine/arginine rich 2)
- ZSCAN12 (zinc finger and SCAN domain containing 12)
- ZSCAN16 (zinc finger and SCAN domain containing 16)
- ZYX (zyxin)
- ZZEF1 (zinc finger ZZ-type and EF-hand domain containing 1)

Down-regulated or lower (150):
- AKT1 (AKT serine/threonine kinase 1)
- LINC00588 (long independently transcribed non-coding RNA 588)
- EVX1 (even-skipped homeobox 1)
- HLA-DQB1 (major histocompatibility complex, class II, DQ beta 1)
- ZMYM2 (zinc finger MYM-type containing 2)
- APOC4 (apolipoprotein C4)
- BRCA2 (BRCA2 DNA repair associated)
- CAMKK2 (calcium/calmodulin dependent protein kinase kinase 2)
- STAMBP (STAM binding protein)
- RPL39L (ribosomal protein L39 like)
- GAPDH (glyceraldehyde-3-phosphate dehydrogenase)
- CRISP3 (cysteine rich secretory protein 3)
- HEG1 (heart development protein with EGF like domains 1)
- FGA (fibrinogen alpha chain)
- CADM4 (cell adhesion molecule 4)
- HTR3B (5-hydroxytryptamine receptor 3B)
- ADAMTS7 (ADAM metallopeptidase with thrombospondin type 1 motif 7)
- ERG (ETS transcription factor ERG)
- IDH2 (isocitrate dehydrogenase (NADP(+)) 2)
- ALDH3A2 (aldehyde dehydrogenase 3 family member A2)
- ADARB1 (adenosine deaminase RNA specific B1)
- LINC01558 (long intergenic non-protein coding RNA 1558)
- C1orf56 (chromosome 1 open reading frame 56)
- CLEC1B (C-type lectin domain family 1 member B)
- CNTNAP1 (contactin associated protein 1)
- IKBKB (inhibitor of nuclear factor kappa B kinase subunit beta)
- CORO1A (coronin 1A)
- LINC00574 (long independently transcribed non-coding RNA 574)
- ATP6V0A2 (ATPase H+ transporting V0 subunit a2)
- LINC03124 (long independently transcribed non-coding RNA 3124)
- LSR (lipolysis stimulated lipoprotein receptor)
- SKP1 (S-phase kinase associated protein 1)
- CALML5 (calmodulin like 5)
- GUK1 (guanylate kinase 1)
- CEBPE (CCAAT enhancer binding protein epsilon)
- FAM149B1 (family with sequence similarity 149 member B1)
- POP4 (POP4 ribonuclease P/MRP subunit)
- EGR1 (early growth response 1)
- HNRNPL (heterogeneous nuclear ribonucleoprotein L)
- CNOT6 (CCR4-NOT transcription complex subunit 6)
- RAI14 (retinoic acid induced 14)
- MYL9 (myosin light chain 9)
- COQ8B (coenzyme Q8B)
- BARX2 (BARX homeobox 2)
- TBP (TATA-box binding protein)
- ASPH (aspartate beta-hydroxylase)
- CDC25A (cell division cycle 25A)
- CHKA (choline kinase alpha)
- TIMM17B (translocase of inner mitochondrial membrane 17B)
- DKFZP547G183
- CA12 (carbonic anhydrase 12)
- ADGRE5 (adhesion G protein-coupled receptor E5)
- BHLHE40 (basic helix-loop-helix family member e40)
- KIAA0319L (KIAA0319 like)
- AICDA (activation induced cytidine deaminase)
- BAD (BCL2 associated agonist of cell death)
- CDC14B (cell division cycle 14B)
- EEF1D (eukaryotic translation elongation factor 1 delta)
- ABCF3 (ATP binding cassette subfamily F member 3)
- FLJ11292
- COL11A2 (collagen type XI alpha 2 chain)
- IGFBP1 (insulin like growth factor binding protein 1)
- LINC00652 (long independently transcribed non-coding RNA 652)
- CRK (CRK proto-oncogene, adaptor protein)
- DKK3 (dickkopf Wnt signaling pathway inhibitor 3)
- ZNF821 (zinc finger protein 821)
- DOCK5 (dedicator of cytokinesis 5)
- FBXW7 (F-box and WD repeat domain containing 7)
- CNOT4 (CCR4-NOT transcription complex subunit 4)
- ECPAS (Ecm29 proteasome adaptor and scaffold)
- SNCA (synuclein alpha)
- ALDH18A1 (aldehyde dehydrogenase 18 family member A1)
- CMA1 (chymase 1)
- AVEN (apoptosis and caspase activation inhibitor)
- SRC (SRC proto-oncogene, non-receptor tyrosine kinase)
- NGRN (neugrin, neurite outgrowth associated)
- BCAT2 (branched chain amino acid transaminase 2)
- CD27 (CD27 molecule)
- FN3K (fructosamine 3 kinase)
- CLU (clusterin)
- HLA-DRA (major histocompatibility complex, class II, DR alpha)
- ELAVL1 (ELAV like RNA binding protein 1)
- RBM15B (RNA binding motif protein 15B)
- HOOK1 (hook microtubule tethering protein 1)
- IKBKE (inhibitor of nuclear factor kappa B kinase subunit epsilon)
- MIA2 (MIA SH3 domain ER export factor 2)
- C2CD2 (C2 calcium dependent domain containing 2)
- NAXD (NAD(P)HX dehydratase)
- ZNF79 (zinc finger protein 79)
- CDSN (corneodesmosin)
- DUS1L (dihydrouridine synthase 1 like)
- HNF4A (hepatocyte nuclear factor 4 alpha)
- STAT5B (signal transducer and activator of transcription 5B)
- TEDC2 (tubulin epsilon and delta complex 2)
- CNPY2 (canopy FGF signaling regulator 2)
- ASGR2 (asialoglycoprotein receptor 2)
- ZNF862 (zinc finger protein 862)
- HFE (homeostatic iron regulator)
- TMEM230 (transmembrane protein 230)
- EPX (eosinophil peroxidase)
- NRIP3 (nuclear receptor interacting protein 3)
- CIB2 (calcium and integrin binding family member 2)
- RAB27A (RAB27A, member RAS oncogene family)
- ETNK2 (ethanolamine kinase 2)
- ACOX3 (acyl-CoA oxidase 3, pristanoyl)
- AOX1 (aldehyde oxidase 1)
- GFRA2 (GDNF family receptor alpha 2)
- CALM1 (calmodulin 1)
- CACFD1 (calcium channel flower domain containing 1)
- SINHCAF (SIN3-HDAC complex associated factor)
- DHRS2 (dehydrogenase/reductase 2)
- BMP1 (bone morphogenetic protein 1)
- CALR (calreticulin)
- CLTCL1 (clathrin heavy chain like 1)
- CCDC81 (coiled-coil domain containing 81)
- FBN1 (fibrillin 1)
- CENPN (centromere protein N)
- APPBP2 (amyloid beta precursor protein binding protein 2)
- CD7 (CD7 molecule)
- DDX56 (DEAD-box helicase 56)
- TMEM259 (transmembrane protein 259)
- ARHGAP25 (Rho GTPase activating protein 25)
- FETUB (fetuin B)
- COL6A1 (collagen type VI alpha 1 chain)
- DPT (dermatopontin)
- CSGALNACT2 (chondroitin sulfate N-acetylgalactosaminyltransferase 2)
- CDK16 (cyclin dependent kinase 16)
- CASP3 (caspase 3)
- KIFBP (kinesin family binding protein)
- CYP1A1 (cytochrome P450 family 1 subfamily A member 1)
- HDGFL3 (HDGF like 3)
- TPD52L2 (TPD52 like 2)
- CDKN2D (cyclin dependent kinase inhibitor 2D)
- CASP7 (caspase 7)
- NTRK2 (neurotrophic receptor tyrosine kinase 2)
- BTBD3 (BTB domain containing 3)
- GTF2H5 (general transcription factor IIH subunit 5)
- CNN3 (calponin 3)
- FBN2 (fibrillin 2)
- DNAJC9 (DnaJ heat shock protein family (Hsp40) member C9)
- APBB2 (amyloid beta precursor protein binding family B member 2)
- CRYBB1 (crystallin beta B1)
- BCL7A (BAF chromatin remodeling complex subunit BCL7A)
- C1GALT1 (core 1 synthase, glycoprotein-N-acetylgalactosamine 3-beta-galactosyltransferase 1)
- RETREG2 (reticulophagy regulator family member 2)
- ENSA (endosulfine alpha)
- PSG6 (pregnancy specific beta-1-glycoprotein 6)
- CEP68 (centrosomal protein 68)
- ADCY2 (adenylate cyclase 2)
- BID (BH3 interacting domain death agonist)

Gene list: CPC014 NPC 24H-BRD-K38615104-10.0
